Experiment: linc1468 experiment 118
Species: Mus musculus
Database: LncRNA2Target, expression changes after lncRNA knockdown or overexpression

Genes that go up (22):
- Asic5 (acid-sensing ion channel family member 5)
- Zfp36 (zinc finger protein 36)
- Nrap (nebulin-related anchoring protein)
- Pde5a (phosphodiesterase 5A, cGMP-specific)
- Slc35f1 (solute carrier family 35, member F1)
- Ppp1r42 (protein phosphatase 1, regulatory subunit 42)
- Nphp3 (nephronophthisis 3 (adolescent))
- Gm4890 (predicted gene 4890)
- Usf3 (upstream transcription factor family member 3)
- Tfec (transcription factor EC)
- 4930562F07Rik (RIKEN cDNA 4930562F07 gene)
- Dbh (dopamine beta hydroxylase)
- Or5b117 (olfactory receptor family 5 subfamily B member 117)
- Cd59b (CD59b antigen)
- Zbtb21 (zinc finger and BTB domain containing 21)
- Cda (cytidine deaminase)
- Ppfia2 (protein tyrosine phosphatase, receptor type, f polypeptide (PTPRF), interacting protein (liprin), alpha 2)
- Lmbrd2 (LMBR1 domain containing 2)
- Gm32916 (predicted gene, 32916)
- Sez6l (seizure related 6 homolog like)
- Tut4 (terminal uridylyl transferase 4)
- Ptpn13 (protein tyrosine phosphatase, non-receptor type 13)

Genes that go down (48):
2310043M15Rik, Acot9, Asns, Ass1, Ccdc80, Ccl2, Ccl7, Ccn5, Col8a1, Cops7a, Cxcl14, Dglucy, Dnajc19, Elp5, Emp1, Fam174c, Fbln5, Fbxo9, Gemin2, Gins3, Gpd1l, Gtf2a2, Igfbp7, Inhba, Irak3,
Lgals3bp, Masp1, Mlec, Mob3a, Ngfr, Pcsk7, Pdgfc, Pno1, Polr3f, Ppp1r14b, Pros1, Prr13, Ptdss1, Ralbp1, Rarres1, Rassf3, Rinl, Sdc2, Tgm1, Timp3, Ubl3, Wdr13, Wdr45
